Organism: Homo sapiens
Source: Enrichr library LINCS L1000 Chem Pert
Set type: genes differentially expressed after treatment with a drug or compound
Resource: https://clue.io/

Up-regulated or higher (106):
- USP14 (ubiquitin specific peptidase 14)
- CCKBR (cholecystokinin B receptor)
- NPHP4 (nephrocystin 4)
- PLS1 (plastin 1)
- BTBD2 (BTB domain containing 2)
- ADRA2B (adrenoceptor alpha 2B)
- BTF3P11 (basic transcription factor 3 pseudogene 11)
- ABCB6 (ATP binding cassette subfamily B member 6 (LAN blood group))
- IGFBP1 (insulin like growth factor binding protein 1)
- ZNF813 (zinc finger protein 813)
- EDA2R (ectodysplasin A2 receptor)
- TIPARP (TCDD inducible poly(ADP-ribose) polymerase)
- ARID5B (AT-rich interaction domain 5B)
- NOL3 (nucleolar protein 3)
- PLS3 (plastin 3)
- CCDC144A (coiled-coil domain containing 144A)
- ABAT (4-aminobutyrate aminotransferase)
- LGI1 (leucine rich glioma inactivated 1)
- C11orf71 (chromosome 11 open reading frame 71)
- AURKA (aurora kinase A)
- CTSE (cathepsin E)
- DPH2 (diphthamide biosynthesis 2)
- ATP6V0E1 (ATPase H+ transporting V0 subunit e1)
- IL16 (interleukin 16)
- COPZ2 (coat protein complex I subunit zeta 2)
- NPEPL1 (aminopeptidase like 1)
- MTMR1 (myotubularin related protein 1)
- GLP2R (glucagon like peptide 2 receptor)
- ARFIP1 (ARF interacting protein 1)
- FBXO21 (F-box protein 21)
- ZNF586 (zinc finger protein 586)
- RFPL2 (ret finger protein like 2)
- DNASE2 (deoxyribonuclease 2, lysosomal)
- SRC (SRC proto-oncogene, non-receptor tyrosine kinase)
- ATP2C1 (ATPase secretory pathway Ca2+ transporting 1)
- CRTAP (cartilage associated protein)
- APOE (apolipoprotein E)
- NPAS2 (neuronal PAS domain protein 2)
- ALDOB (aldolase, fructose-bisphosphate B)
- SPINK2 (serine peptidase inhibitor Kazal type 2)
- AP1M2 (adaptor related protein complex 1 subunit mu 2)
- LAP3 (leucine aminopeptidase 3)
- IQSEC3 (IQ motif and Sec7 domain ArfGEF 3)
- ANP32A (acidic nuclear phosphoprotein 32 family member A)
- GRIN1 (glutamate ionotropic receptor NMDA type subunit 1)
- WSB2 (WD repeat and SOCS box containing 2)
- COPS8 (COP9 signalosome subunit 8)
- BAZ2A (bromodomain adjacent to zinc finger domain 2A)
- ADRA1A (adrenoceptor alpha 1A)
- SERPINB13 (serpin family B member 13)
- ADGRL4 (adhesion G protein-coupled receptor L4)
- DSN1 (DSN1 component of MIS12 kinetochore complex)
- BCL6 (BCL6 transcription repressor)
- CSF2RA (colony stimulating factor 2 receptor subunit alpha)
- RGS5 (regulator of G protein signaling 5)
- AHR (aryl hydrocarbon receptor)
- BBS4 (Bardet-Biedl syndrome 4)
- IKZF1 (IKAROS family zinc finger 1)
- PHC1 (polyhomeotic homolog 1)
- RNH1 (ribonuclease/angiogenin inhibitor 1)
- RPL18 (ribosomal protein L18)
- RPA1 (replication protein A1)
- DBP (D-box binding PAR bZIP transcription factor)
- HEMK1 (HemK methyltransferase 1, mitochondrial release factors N(5)-glutamine)
- SUV39H1 (SUV39H1 histone lysine methyltransferase)
- ANXA11 (annexin A11)
- SMYD3 (SET and MYND domain containing 3)
- B4GALT7 (beta-1,4-galactosyltransferase 7)
- WNT7A (Wnt family member 7A)
- COLGALT2 (collagen beta(1-O)galactosyltransferase 2)
- IFI44L (interferon induced protein 44 like)
- RRN3 (RNA polymerase I transcription factor RRN3)
- PRCP (prolylcarboxypeptidase)
- TRIM13 (tripartite motif containing 13)
- GBE1 (1,4-alpha-glucan branching enzyme 1)
- CYTH1 (cytohesin 1)
- LDB1 (LIM domain binding 1)
- CAPZA2 (capping actin protein of muscle Z-line subunit alpha 2)
- PROM1 (prominin 1)
- CCDC91 (coiled-coil domain containing 91)
- CLCA2 (chloride channel accessory 2)
- REEP4 (receptor accessory protein 4)
- AMDHD2 (amidohydrolase domain containing 2)
- RFX1 (regulatory factor X1)
- ATP5PF (ATP synthase peripheral stalk subunit F6)
- DDX31 (DEAD-box helicase 31)
- CNOT8 (CCR4-NOT transcription complex subunit 8)
- ALDH1A3 (aldehyde dehydrogenase 1 family member A3)
- CFLAR (CASP8 and FADD like apoptosis regulator)
- CYP1A2 (cytochrome P450 family 1 subfamily A member 2)
- ADA (adenosine deaminase)
- ELAVL4 (ELAV like RNA binding protein 4)
- NRG1 (neuregulin 1)
- APOBEC3A (apolipoprotein B mRNA editing enzyme catalytic subunit 3A)
- SLC5A6 (solute carrier family 5 member 6)
- DYRK1B (dual specificity tyrosine phosphorylation regulated kinase 1B)
- ZWINT (ZW10 interacting kinetochore protein)
- ASB4 (ankyrin repeat and SOCS box containing 4)
- CD58 (CD58 molecule)
- NAXD (NAD(P)HX dehydratase)
- OR10J1 (olfactory receptor family 10 subfamily J member 1)
- ABI2 (abl interactor 2)
- ADH5 (alcohol dehydrogenase 5 (class III), chi polypeptide)
- CNOT3 (CCR4-NOT transcription complex subunit 3)
- PKLR (pyruvate kinase L/R)
- FOXF1 (forkhead box F1)

Down-regulated or lower (70):
- AAK1 (AP2 associated kinase 1)
- ABCA5 (ATP binding cassette subfamily A member 5)
- ABCA6 (ATP binding cassette subfamily A member 6)
- ABHD6 (abhydrolase domain containing 6, acylglycerol lipase)
- ADGRB1 (adhesion G protein-coupled receptor B1)
- AGPAT4 (1-acylglycerol-3-phosphate O-acyltransferase 4)
- AKT1 (AKT serine/threonine kinase 1)
- AP3S2 (adaptor related protein complex 3 subunit sigma 2)
- APOC1 (apolipoprotein C1)
- ARHGAP19 (Rho GTPase activating protein 19)
- ARHGAP35 (Rho GTPase activating protein 35)
- ASAH1 (N-acylsphingosine amidohydrolase 1)
- ASMT (acetylserotonin O-methyltransferase)
- ATP2A3 (ATPase sarcoplasmic/endoplasmic reticulum Ca2+ transporting 3)
- ATP2C1 (ATPase secretory pathway Ca2+ transporting 1)
- ATXN7L1 (ataxin 7 like 1)
- BAHD1 (bromo adjacent homology domain containing 1)
- BCR (BCR activator of RhoGEF and GTPase)
- BHLHE40 (basic helix-loop-helix family member e40)
- BUB1 (BUB1 mitotic checkpoint serine/threonine kinase)
- C6orf62 (chromosome 6 open reading frame 62)
- CA14 (carbonic anhydrase 14)
- CALU (calumenin)
- CALY (calcyon neuron specific vesicular protein)
- CARMIL1 (capping protein regulator and myosin 1 linker 1)
- CASP10 (caspase 10)
- CAT (catalase)
- CD55 (CD55 molecule (Cromer blood group))
- CDKN2D (cyclin dependent kinase inhibitor 2D)
- CHD5 (chromodomain helicase DNA binding protein 5)
- CLDN7 (claudin 7)
- COCH (cochlin)
- CYP51A1 (cytochrome P450 family 51 subfamily A member 1)
- DNTTIP2 (deoxynucleotidyltransferase terminal interacting protein 2)
- DPF2 (double PHD fingers 2)
- EIF4B (eukaryotic translation initiation factor 4B)
- FUBP1 (far upstream element binding protein 1)
- GABRA4 (gamma-aminobutyric acid type A receptor subunit alpha4)
- GFAP (glial fibrillary acidic protein)
- GPRASP3 (G protein-coupled receptor associated sorting protein family member 3)
- GZMK (granzyme K)
- IDH3A (isocitrate dehydrogenase (NAD(+)) 3 catalytic subunit alpha)
- ITCH (itchy E3 ubiquitin protein ligase)
- KCNQ3 (potassium voltage-gated channel subfamily Q member 3)
- KIAA0485
- KIF14 (kinesin family member 14)
- KIR3DL1 (killer cell immunoglobulin like receptor, three Ig domains and long cytoplasmic tail 1)
- KRIT1 (KRIT1 ankyrin repeat containing)
- KRT31 (keratin 31)
- LLPH (LLP homolog, long-term synaptic facilitation factor)
- MECP2 (methyl-CpG binding protein 2)
- MEST (mesoderm specific transcript)
- MVB12B (multivesicular body subunit 12B)
- NALF2 (NALCN channel auxiliary factor 2)
- NOS3 (nitric oxide synthase 3)
- NPR2 (natriuretic peptide receptor 2)
- NRBP1 (nuclear receptor binding protein 1)
- P2RY14 (purinergic receptor P2Y14)
- PPP2R5D (protein phosphatase 2 regulatory subunit B'delta)
- PRKAR1A (protein kinase cAMP-dependent type I regulatory subunit alpha)
- PROS1 (protein S)
- PRPF18 (pre-mRNA processing factor 18)
- RBCK1 (RANBP2-type and C3HC4-type zinc finger containing 1)
- RREB1 (ras responsive element binding protein 1)
- SH3BP5 (SH3 domain binding protein 5)
- SHB (SH2 domain containing adaptor protein B)
- SLC26A1 (solute carrier family 26 member 1)
- SYK (spleen associated tyrosine kinase)
- ULK2 (unc-51 like autophagy activating kinase 2)
- XBP1 (X-box binding protein 1)

Gene set: CPC005 A549 24H-triamcinolone-10.0
